Organism: Homo sapiens
Source: Enrichr library LINCS L1000 Chem Pert
Set type: genes differentially expressed after treatment with a drug or compound
Resource: https://clue.io/

Up-regulated or higher (96):
- PRKAR2B (protein kinase cAMP-dependent type II regulatory subunit beta)
- SDC2 (syndecan 2)
- STC1 (stanniocalcin 1)
- GYG2 (glycogenin 2)
- HLA-C (major histocompatibility complex, class I, C)
- CTSB (cathepsin B)
- RAMP1 (receptor activity modifying protein 1)
- CPM (carboxypeptidase M)
- SERPINI1 (serpin family I member 1)
- TSPAN4 (tetraspanin 4)
- CCL20 (C-C motif chemokine ligand 20)
- FABP5 (fatty acid binding protein 5)
- ADI1 (acireductone dioxygenase 1)
- MT1X (metallothionein 1X)
- MT1E (metallothionein 1E)
- CXCL3 (C-X-C motif chemokine ligand 3)
- CCN1 (cellular communication network factor 1)
- FOS (Fos proto-oncogene, AP-1 transcription factor subunit)
- STEAP1 (STEAP family member 1)
- CCN2 (cellular communication network factor 2)
- CD74 (CD74 molecule)
- HSD17B11 (hydroxysteroid 17-beta dehydrogenase 11)
- GGH (gamma-glutamyl hydrolase)
- H1-2 (H1.2 linker histone, cluster member)
- HLA-F (major histocompatibility complex, class I, F)
- MME (membrane metalloendopeptidase)
- ETS2 (ETS proto-oncogene 2, transcription factor)
- PCP4 (Purkinje cell protein 4)
- MMP9 (matrix metallopeptidase 9)
- TMEM158 (transmembrane protein 158)
- RGL1 (ral guanine nucleotide dissociation stimulator like 1)
- ATP6V0E2 (ATPase H+ transporting V0 subunit e2)
- HLA-G (major histocompatibility complex, class I, G)
- SCPEP1 (serine carboxypeptidase 1)
- CXCL8 (C-X-C motif chemokine ligand 8)
- GPX1 (glutathione peroxidase 1)
- WT1 (WT1 transcription factor)
- SLC6A8 (solute carrier family 6 member 8)
- MXRA7 (matrix remodeling associated 7)
- GBP1 (guanylate binding protein 1)
- NT5E (5'-nucleotidase ecto)
- HLA-DRA (major histocompatibility complex, class II, DR alpha)
- COLEC12 (collectin subfamily member 12)
- PRAME (PRAME nuclear receptor transcriptional regulator)
- ALDH5A1 (aldehyde dehydrogenase 5 family member A1)
- GREM1 (gremlin 1, DAN family BMP antagonist)
- AOC1 (amine oxidase copper containing 1)
- ISG15 (ISG15 ubiquitin like modifier)
- HBEGF (heparin binding EGF like growth factor)
- AQP1 (aquaporin 1 (Colton blood group))
- TCL1A (TCL1 family AKT coactivator A)
- DSP (desmoplakin)
- HLA-DQA1 (major histocompatibility complex, class II, DQ alpha 1)
- CSRP2 (cysteine and glycine rich protein 2)
- PCK1 (phosphoenolpyruvate carboxykinase 1)
- DKK3 (dickkopf Wnt signaling pathway inhibitor 3)
- LYN (LYN proto-oncogene, Src family tyrosine kinase)
- IGFBP7 (insulin like growth factor binding protein 7)
- A2M (alpha-2-macroglobulin)
- NPDC1 (neural proliferation, differentiation and control 1)
- XIST (X inactive specific transcript)
- PLAU (plasminogen activator, urokinase)
- ALDH2 (aldehyde dehydrogenase 2 family member)
- ALDH1A3 (aldehyde dehydrogenase 1 family member A3)
- CLIC5 (CLIC family member 5)
- IGFBP3 (insulin like growth factor binding protein 3)
- LEF1 (lymphoid enhancer binding factor 1)
- LPL (lipoprotein lipase)
- IGFBP2 (insulin like growth factor binding protein 2)
- IFI27 (interferon alpha inducible protein 27)
- FN1 (fibronectin 1)
- SAT1 (spermidine/spermine N1-acetyltransferase 1)
- CALR (calreticulin)
- MMP1 (matrix metallopeptidase 1)
- CPQ (carboxypeptidase Q)
- GADD45A (growth arrest and DNA damage inducible alpha)
- ANPEP (alanyl aminopeptidase, membrane)
- MSRA (methionine sulfoxide reductase A)
- IGHM (immunoglobulin heavy constant mu)
- MT1F (metallothionein 1F)
- CXCL2 (C-X-C motif chemokine ligand 2)
- NDRG1 (N-myc downstream regulated 1)
- SFN (stratifin)
- MAGEA3 (MAGE family member A3)
- IL7R (interleukin 7 receptor)
- MT1G (metallothionein 1G)
- LDHB (lactate dehydrogenase B)
- CALD1 (caldesmon 1)
- MAOA (monoamine oxidase A)
- LAMP3 (lysosome associated membrane protein 3)
- GNG11 (G protein subunit gamma 11)
- CXADR (CXADR cell adhesion molecule)
- IFITM1 (interferon induced transmembrane protein 1)
- TBC1D9B (TBC1 domain family member 9B)
- ATF3 (activating transcription factor 3)
- IER3 (immediate early response 3)

Down-regulated or lower (44):
ABCG1, AKR1C1, AKR1C2, AKR1C3, ALDH1A1, APEX1, ASCC3, ATP1B1, AURKA, BAZ1A, CCNA2, CD24, CDC25A, CDC6, CX3CR1, CYP1B1, DLK1, GABRP, GATA3, HSPA8, IGF1R, IGFBP4, IMPA2, INPP4B, KEAP1,
MCM10, MYOF, NET1, NOTCH2, NR2F2, NRIP1, NUP62, POP4, RFC2, RXRA, SLC2A10, SLC7A1, TCN1, TIMM9, TLR4, TPBG, TSKU, UGDH, XBP1

Set: LJP005 MCF7 24H-WZ-3105-0.37
